Organism: Homo sapiens
Source: Harmonizome dataset NIBR DRUG-seq U2OS MoA Box Gene Expression Profiles
Set type: drug perturbation
Association: gene-drug perturbation associations by differential expression of gene following drug perturbation
Measurement: gene expression by RNA-seq

Increased expression (200):
KRTAP3-1, LCE1C, PHLDA2, TREM2, TIMP1, ISG15, ESM1, GDF15, INSL4, PPY, ADRM1, NECTIN4, SPNS1, FDXR, CDPF1, ZNF593, ATP6V0B, BRINP2, TM4SF1, SLAMF9, LGALS7B, CD3D, KRT34, AVPI1, AEN,
SQSTM1, PLK3, TRPV2, UPP1, LAPTM5, LY6K, GPNMB, YIF1A, SMIM29, CD55, OLR1, ABCC9, IL11, GAST, IFIT3, MAFF, LCE1E, HLA-E, KRTAP2-3, GPX1, SACK1H, CYP4F3, S100A3, UBE2QL1, PTAFR,
FST, IMPDH2, LAGE3, SRMS, RAPGEF3, LCE1B, SERTAD1, BBC3, PADI4, PRCD, ISG20, CYTH4, NR4A3, KRT15, ZNF425, NR4A1, COQ8A, CCNO, HSD17B3, LPAR1, CIB1, POP7, UBE2C, SUGCT, BEX2,
RGS2, CEBPA, GPR3, TTC9B, CYGB, PGF, SLC52A1, FRMD8, DCDC2C, TMEM147, CLTB, G0S2, SEC14L2, CLDN6, RNF114, ALOX12B, NDUFV3, C11orf96, C11orf24, SMOX, LINC02762, VAMP5, RHOV, COL17A1, KRT33B,
SHC1, NOP53, IMP4, ATF3, MUC12, TMEM171, TSTD1, SLC48A1, HELZ2, DNLZ, ALDH3A1, PPIF, MAFK, KRT6A, FLYWCH1, CNFN, RBM38, SLC52A2, SCAMP3, SRPRB, IDH2, PHLDA3, MCL1, STX5, TMEM134,
OASL, PPP1R3C, NPPC, SYTL3, ZNRD2, IFITM3, CHST8, DGCR6L, LRATD1, VWA5A, EBI3, NKX2-5, KANK3, GSTP1, S100A6, IL6R, PCDH8, TMEM52, RNF19B, EIF4A3, AREG, SLCO4A1, RELB, PDE6G, MDP1,
ESS2, MMP3, ABHD14A-ACY1, GJB3, NME1, DYNLL2, SERINC2, SBSN, NENF, HBEGF, SPHK1, CAMK2N1, EEF1AKMT4, ZFP36L2, PDLIM4, RPP25L, MRPS34, POMT2, AMPD2, VGF, LYSMD4, ETV5, SLC25A19, PPP1R16A, TMEM158,
FOSL1, SOWAHC, GABARAPL1, LRRC8A, FAM43A, SP140, FXYD2, EXOSC4, CASP4, PPP1R15A, SLC16A3, ZFAND2A, CREG1, KLHL11, CCND3, CTU1, TSPAN2, TMEM86A, TPSB2, TSPAN1, CCL2, BLCAP, GRHL3, NPM3, STARD10

Decreased expression (478):
ANXA2, DHRS2, CMSS1, TMSB4X, CLPTM1L, HAPLN1, NAP1L1, TPM1, GNB1, BABAM2, GMDS, TCF12, DNAJC1, DCBLD2, TUBB, CNN3, TIAM2, PXDN, NFIB, GPC6, EIF3H, PCLO, KTN1, NDUFAF2, HNRNPD,
CDC42BPA, MBOAT2, PLCXD1, ANXA10, PDIA6, NF2, MELK, SLC7A11, SND1, ADAM9, MAP4, DYSF, FTO, RPL5, HSPA5, HSPB1, RBM3, FAF1, AHNAK, TPST2, MRPL48, PFDN1, EDIL3, DTYMK, XPO1,
XRCC5, CDK14, RHOA, DPYSL2, TBC1D22A, TAFA5, COG5, FZD2, HNRNPDL, HNRNPA2B1, SCD, GPX8, ZFAND3, EXT1, KRT80, MCM3, HSP90B1, TANC2, NSD2, BMP4, ERBIN, RSRC1, HDGF, CTIF, PIF1,
COMMD1, MAP1B, ATF6, SERPINH1, ANP32A, EPB41L2, EHBP1, CDKN3, TRIO, MTHFD1L, XRCC6, CNPY4, FXYD6-FXYD2, MN1, PTPRM, MAB21L4, TMEM45A, CDKAL1, FRMD5, SKA2, NPM1, WNT11, TGFB2, PBK, ACTG1,
IFT122, UMAD1, FSTL1, KHDRBS1, EDN2, STMN1, DNAJC15, SH3RF3, MTUS1, STAU2, SRSF2, CFH, PSRC1, ZXDB, HNRNPH1, AKT3, DCTN3, FAM171A1, BCAT1, PCBP2, TRIM16, PMEPA1, LACTB, PTPN14, HSD17B4,
PALLD, R3HDM1, SNRPG, NDUFS4, MCM6, ST6GALNAC5, SLC12A7, REPIN1, EXOC4, SUN3, WNT5B, CWC27, LMCD1, FDFT1, WNK1, ACKR3, NREP, DYNLL1, CDH2, HNRNPA3, COL16A1, CTNNA1, RBMS3, DIAPH3, FARS2,
PARD3, CAP1, COL8A1, KIF4A, YWHAE, PER3, TBC1D5, RBMX, GPHN, DKK3, CXCL14, SREBF1, TACC3, SLC44A1, PXMP2, DDIT4, MYH9, KIF20A, GAS6, CDC20, TRAPPC9, ARHGAP35, CDK6, NTM, KPNB1,
MICAL2, CTSC, ZKSCAN2, SUN2, TUSC3, CDCA3, LDHB, GALNT2, PTPRG, ENAH, AK1, RPL27, CENPA, SRGAP2, ATRX, ZMIZ1, RPS27A, RPL17-C18orf32, UBE2E2, PPP2R5E, ZFR, MRPL33, SPA17, ADNP, MICU1,
SSBP2, DAG1, RBFOX2, NCOR2, DNAJC8, METTL3, MTHFD1, FARP1, SUPT20H, AP1M2, TMEM123, CCNY, LYRM4, TAGLN, CAPN2, ABLIM1, TUBA1B, L1CAM, PRKDC, PRICKLE2, COL4A2, STX8, LOXL4, SIPA1L1, VRK2,
DOCK2, SMC4, DENND1A, ASPM, SEPTIN9, TMEM37, ID1, PDLIM1, USP34, R3HCC1L, PKIB, MAPKAP1, RAB26, COA1, STRA6, PSD3, PLAC8, HNRNPR, HNRNPK, PCNT, RABEP1, SGCE, XRRA1, AXL, NOTCH2,
RTCB, ZSWIM6, FUT8, CSDE1, CPPED1, MCM7, ATP5F1A, LNP1, PRIM2, TOMM7, HIGD1A, TCF7L2, DCAF6, SPACA6, CRBN, ERC1, MB21D2, SDC2, SCHIP1, TPM4, USP9X, USP30, DYM, LMNB1, TNNC1,
FOXN3, SMAD2, CTBP1, PCLAF, PET117, STXBP6, DAB2, UTRN, SMIM7, OSBPL10, LARGE1, TNNT2, GSK3B, PIK3R3, TENM2, LAMA5, CDCA2, C2orf68, RBM14-RBM4, PRKCA, ADAMTS12, RBX1, HBP1, USP32, FDPS,
LDLRAD4, PRICKLE1, ANO6, ATF7IP, PPARG, MAPK14, ANP32B, ZFHX3, SDK1, SEC11A, SLC39A11, STK39, ATE1, WDHD1, RAB2A, APPL2, NASP, RBP1, TPGS2, ACSL3, CLIC3, TMPO, TMEM80, ZDHHC2, GSTM4,
SARNP, LHPP, LPIN1, APOLD1, NUP88, NRDC, ARL3, ATP5PF, CYB5A, PARN, PGRMC1, INTS9, HSD17B11, COMMD10, PGK1, TPT1, MRPL14, PLK1, VIM, C1orf198, CNOT1, NSMCE2, TBCD, TENM3, RABGAP1,
CHURC1-FNTB, OLA1, PDIA3, UBC, NEK7, SPPL3, KMT2E, CASP6, APBB2, PLCE1, CALR, ALCAM, SFPQ, ANKRD11, TFDP1, RPTOR, AKIP1, GABRB3, SRSF3, SOX12, RIC1, FUNDC2, SUGP2, CDC50A, SAMD11,
SCX, SNX24, FANCC, ORC4, MCM5, HUWE1, APP, GLG1, MYO18B, TTC23, PUS10, ZNF827, HMGB2, GADD45B, TMED10, GNPAT, CPA4, SECISBP2, CDK4, FBXO11, PHF19, NAGLU, BRIP1, COBL, SPARC,
PTGIS, COX7A2L, FBN2, MSRA, CARD16, SRPK2, XRN2, CAV1, RPL7, MED30, SPECC1L, CCNB2, NCAPD2, NSD3, CMTM8, DHX9, LGALS1, ERP44, MMP24, WWC2, CDCA8, HACD3, AURKA, SLCO3A1, ARHGEF10,
THTPA, BACE2, TRA2B, QTMAN, KIAA1671, UXT, ORC3, DNPEP, FNBP4, ARID1B, DOCK1, KREMEN2, NAPRT, DYNLT1, PPP2R3C, CCSER2, SERTAD4, CDH13, LSM5, DUT, NAV1, INHBE, RFX2, HSP90AB1, PPP1CC,
AASDH, FRMD6, MSH6, CYFIP1, PLPBP, PSAT1, ILF2, ACVR1, TFRC, ACBD6, TUBA1A, FBXO25, TARDBP, CCDC85C, ETFA, CALN1, WARS2, NCOR1, SLC35E2B, CDC25C, GPC1, PSMD1, TLK1, NQO1, DCUN1D4,
NF1, AAGAB, GLS2

Gene list: BE-31-XV38_1uM
Dose=1uM, Camptothecin, topoisomerase I targeting TOP1 (Novartis, 24360)
Link: https://pubchem.ncbi.nlm.nih.gov/compound/24360
